Tcr Signal Strength Inkt GSE110327 1
Mus musculus, Enrichr library RNAseq Automatic GEO Signatures Mouse

Study: GSE110327
Set type: genes differentially expressed between conditions of a GEO RNA-seq study

Up-regulated or higher (250):
Tnfrsf9, Lrsam1, Rora, Xaf1, Ano7, Fxyd5, Zfp661, Noazfp, Dusp6, Nit1, Snrpd1, Tpi1, H3c1, Tspoap1, Hivep3, Usp34, Zfp946, Capn10, Stk39, Rps19, Slc25a17, Dguok, Tagln2, Bbs12, Ap1s1,
Bcap31, Myo1e, Zfp235, Pim2, Stap1, Pkn3, Bivm, Adgrl1, Snf8, Armc3, Orc5, Egr1, Uchl3, Acot7, Cd200, Gm14388, Med13, Dync2li1, Eef1e1, Ube2w, Gramd1c, Ucp2, Rpl28, Pfkm, Stx1a,
Nradd, Hhex, Cdc6, Arsg, Ggta1, Derl1, Dnmbp, Etfb, C1qtnf4, Litaf, Nln, Spin2c, Rnaseh2b, Cass4, Fcer1g, Zfp36, Tgds, Rpf2, Fkbpl, Csf2ra, Ablim2, Ran, Slc43a3, Mylk4, Brme1,
Sdf2l1, Psat1, Ncoa7, Tmem147, Camkk2, Bop1, Slfn3, Agl, Rmdn2, Nap1l1, Manf, Ccdc162, Yif1a, Ppm1l, Dnajb11, Myc, Adarb1, Zfp3, 3300002I08Rik, Cst7, Adgrg3, Dph1, Tnfsf8, Ccl27a, Mrpl13,
Xrcc5, Trav10, Abhd4, Vdac3, Pdia6, Ipcef1, Alad, Crtam, Otos, Zfp296, Chic1, Cep135, Depdc7, Acvr2a, Gm2237, Tufm, Enoph1, S100a1, Gm5511, Pdia3, Adat2, Ly6c1, Katnbl1, Inpp4a, Egr4,
Micu3, Mfsd2a, Tmem62, Sema7a, Smim12, Egr2, Gng12, Psma5, Mettl9, Pemt, Lgi1, Cd69, Rps19-ps3, Kcnf1, Eef1a1, Slc9a5, Gdpd3, Rbm24, Trf, Supt4a, Vsir, Lztfl1, Gm14295, Pfdn6, Arid5b,
Rps2-ps10, Ube2s, Gm15009, Aopep, Lap3, Zfp708, Dgat1, Tceal8, Fmo5, Rps15, Lmbr1, Rpl15, Polk, Fbxl9, Galnt9, Ciao3, Trpm1, Iqce, Zfp85, Pcbp3, Frmpd1, Rbks, Ska3, Xcl1, Zcchc4,
Hnrnpll, Gm15500, Dpf3, Tpm1, Rragd, Coprs, Gch1, Nav2, Eif5a, Bspry, RP23-220F20.2, Naca, Gm12097, Glra3, Ptgir, Hycc2, Tmem132a, Sugct, Tnfrsf4, Mrps6, Atp5pd, Mmd, Ddx3x, Tnrc18, Cd72,
Nkg7, Intu, Yipf6, Mvk, Sack1g, Rac3, Bsg, Ubtd1, Commd5, Inf2, Sla, Hnrnpc, Hspa5, Ifi27, Relb, Frk, Btla, Pgam1, Mtmr10, Gbp2b, Ier2, Mbtps2, BC016579, Traf1, Arl2bp,
Garre1, Rhbdf2, Tapbp, Tmem59l, Cdkn1a, Sdhd, Cpq, Spry4, Hspb6, Prkcsh, Fam162a, Galm, Tnfrsf21, Tet2, Cd52, Ptbp2, Eif4a1, Ankrd52, Nat14, Tmem106a, Cfap20, Snupn, Spata7, Trav17, Bbc3

Down-regulated or lower (250):
Map3k3, Zfp850, Dus4l, Vps18, Ttl, Ide, Stag3, Hlcs, Brpf1, Fam209, Edem1, Phf8, Ctbp1, Nsmaf, Sh3kbp1, Drc4, Rnf187, Lrp1, Eif2ak4, Hectd3, Ppp4r1, Cyld, Whamm, Cd6, Gm4535,
Camk4, Cdk17, Ythdc1, Prkcq, Pola1, Satb1, Rnpepl1, Rnf103, Ss18l1, Anxa6, Nr1d2, Arhgef1, Ephb6, Or1o4, Jak1, Angel1, Tprg1l, Smarcd2, Flot2, Rinl, Gm21092, Kdm5b, Ddx11, Prkch, Ap4b1,
Podnl1, Zfp62, Tspyl1, Maz, Arhgef5, Ptk7, Ccdc82, Sbf1, Akap13, Mroh1, Kctd20, Hmgxb3, Sp3, Adam8, Mtres1, Phtf1, Ythdf1, Nfatc3, Rab37, Fam91a1, Add3, Rtl6, Patj, Ptpn11, Sec24c,
Crhr1, Sf3b1, Usp1, Xrcc2, Med14, Tusc2, Tom1l1, Ppp2ca, Gnb1, Sema4a, Patz1, Rhot1, Atp13a1, Ube2e3, Frat2, Ube2h, Ctc1, Rgmb, Cipc, Msl2, Stat5a, Atp7a, Pafah1b2, Rasgrp1, Tle5,
Eif4g2, Mier2, Gtf2h1, Prc1, Tgif1, Ank, Ksr2, Wnt10a, Atg13, Natd1, Rbm15b, Usp25, Prickle1, Gm14150, Ets1, Laptm4b, Scaf4, Zfp746, Pi4k2a, Cnot1, Rbmx, Itfg2, Gm10355, Dipk2a, Rmi1,
Atp6v1b2, Ifngr1, Dennd6a, Tsc22d2, Nfatc1, Atp9b, Zfp36l2, Gpr153, Angptl2, Zbtb35, Tspan5, AIM1, Tmod1, Rbsn, Pcdhgb6, Apol7b, Amfr, Btbd1, Sytl1, Laptm5, Trib2, Akna, Nopchap1, Tmtc3, Runx3,
Tox4, Gm6645, Podxl2, Mdm4, Smarca4, Ralgps1, Rnf31, Matr3, Sbk1, Lamc1, Sbf2, Kdf1, Ly6c2, Arap2, 2510039O18Rik, Grk6, Cxxc5, Panx1, Susd2, Ttc17, Slc20a1, Rnf38, Spock2, Ttc14, Tbc1d10b,
Nsg2, Plcg1, Ssbp3, Pak1, Klf2, Def6, Swap70, St3gal6, Tagap1, Brwd1, Csnk1g2, Ube2r2, Snx18, Crebzf, Gm20775, Psip1, Epb41, Ubl3, Tcf7, Pptc7, Ldb1, Il10ra, Fbxo31, Bcor, Pcmtd2,
Mcoln1, Slc7a11, Kat2a, Wdr1, Cmah, Cimap1b, Endod1, Wdr5b, Dnajc5, Esyt1, Zfp14, Trim59, Sh3bgrl, Rexo1, Tob2, Miga1, Tmem123, Mturn, St6gal1, Pip5k1c, Trp53inp1, Dusp7, Galnt6, Llgl1, Dpf2,
Map4, Top2b, Gpr83, Pold1, Pfas, Trip13, Anxa2, Sox4, Kansl1, Mbp, Disp1, Stil, Plpbp, Tlcd3a, Tbc1d4, Rnf40, Nedd4, Scd2, Tnfsf4, Hps3, Sult2a7, Cbx2, Tcf3, Rhob, Tasor2
